Organism: Homo sapiens
Source: Enrichr library LINCS L1000 Chem Pert
Set type: genes differentially expressed after treatment with a drug or compound
Resource: https://clue.io/

Up-regulated or higher (20):
RHOB, MFAP3L, TSC22D3, CAST, AOPEP, SESN1, PON2, CPS1, NFKBIA, AGR2, ABHD4, CD24, TOB1, DAPK1, CXCL5, PLS3, PIK3C2B, TLE1, PLCB4, SPP1

Down-regulated or lower (60):
STX1A, TNNT1, HMGA2, SERPINF1, IL1B, KLK5, APOD, G0S2, CCL8, SPRY4, SOX9, SFRP1, RBPJ, TF, ICAM1, SPRY2, SPRED2, ABL1, DUSP5, CXCL11, PTK2B, LIF, PHLDA1, PTPRE, EIF5A,
CXCL9, COQ8A, FOSL1, F2RL1, CBLB, RGS2, NRIP1, CD74, SERPINA1, PLAT, AZGP1, ETV5, IGHM, EGR1, NT5E, XIST, SLC38A1, CHIC2, ARHGEF2, DICER1, STC1, H2BC12, PTPN1, ENC1, COL6A2,
EGR3, GZMA, DUSP4, TGFA, EFHD2, S100A12, ISG20, DUSP6, PRSS2, TNFAIP6

Gene set: LJP006 HME1 3H-selumetinib-1.11
